Organism: Mus musculus
Source: Enrichr library HDSigDB Mouse 2021
Set type: gene signatures collected for Huntington's disease research
Resource: https://www.hdinhd.org/

Genes (23):
Acta2, Actc1, Aldh7a1, Arsk, Bin3, Ctrb1, Cyp2e1, Depdc7, Epm2a, Gphn, Gsta13, Hnrnpm, Lxn, Med15, Misp3, Mrps21, Nop10, Pkm, Polr3c, Rps24, Ston2, Tmt1b, Ufsp1

Set: Up-regulated Proteins In The Liver Of 6 Mon HD Q175 Mice Vs Q20 PXD005641
